Gene list: moracizine-2959
Species: Homo sapiens
Database: Enrichr library Old CMAP
Set type: genes differentially expressed after treatment with a drug or compound
Resource: http://www.broadinstitute.org/cmap/

Up-regulated or higher (100):
- AFDN (afadin, adherens junction formation factor)
- AGAP2 (ArfGAP with GTPase domain, ankyrin repeat and PH domain 2)
- ALDH1L1 (aldehyde dehydrogenase 1 family member L1)
- AP5S1 (adaptor related protein complex 5 subunit sigma 1)
- APC (APC regulator of Wnt signaling pathway)
- AREG (amphiregulin)
- ARG1 (arginase 1)
- ARHGAP33 (Rho GTPase activating protein 33)
- ARHGDIA (Rho GDP dissociation inhibitor alpha)
- ATP2A1 (ATPase sarcoplasmic/endoplasmic reticulum Ca2+ transporting 1)
- ATXN2L (ataxin 2 like)
- B4GALT1 (beta-1,4-galactosyltransferase 1)
- BCL2L1 (BCL2 like 1)
- BCR (BCR activator of RhoGEF and GTPase)
- CCSER2 (coiled-coil serine rich protein 2)
- CD248 (CD248 molecule)
- CD79B (CD79b molecule)
- CHD9 (chromodomain helicase DNA binding protein 9)
- CHRNA10 (cholinergic receptor nicotinic alpha 10 subunit)
- CORT (cortistatin)
- CROT (carnitine O-octanoyltransferase)
- CSNK1E (casein kinase 1 epsilon)
- DEAF1 (DEAF1 transcription factor)
- DMP1 (dentin matrix acidic phosphoprotein 1)
- DNAJB12 (DnaJ heat shock protein family (Hsp40) member B12)
- DUSP1 (dual specificity phosphatase 1)
- FAAP100 (FA core complex associated protein 100)
- FBXO22 (F-box protein 22)
- FCAR (Fc alpha receptor)
- FHOD1 (formin homology 2 domain containing 1)
- FKBP5 (FKBP prolyl isomerase 5)
- FLOT1 (flotillin 1)
- FUT7 (fucosyltransferase 7)
- FZR1 (fizzy and cell division cycle 20 related 1)
- HCFC1R1 (host cell factor C1 regulator 1)
- HYMAI (hydatidiform mole associated and imprinted)
- ID1 (inhibitor of DNA binding 1)
- IDS (iduronate 2-sulfatase)
- IL1R2 (interleukin 1 receptor type 2)
- ITGB4 (integrin subunit beta 4)
- JAG2 (jagged canonical Notch ligand 2)
- KIDINS220 (kinase D interacting substrate 220)
- KMT5A (lysine methyltransferase 5A)
- KYNU (kynureninase)
- LAX1 (lymphocyte transmembrane adaptor 1)
- LEFTY2 (left-right determination factor 2)
- LMNA (lamin A/C)
- LOC100288941
- LRRC23 (leucine rich repeat containing 23)
- LRRC40 (leucine rich repeat containing 40)
- MEFV (MEFV innate immunity regulator, pyrin)
- MIR22HG (MIR22 host gene)
- MMP19 (matrix metallopeptidase 19)
- MOGS (mannosyl-oligosaccharide glucosidase)
- MPZL1 (myelin protein zero like 1)
- MTA1 (metastasis associated 1)
- NCAPH2 (non-SMC condensin II complex subunit H2)
- NEFM (neurofilament medium chain)
- NEK9 (NIMA related kinase 9)
- NFKBIB (NFKB inhibitor beta)
- NUP88 (nucleoporin 88)
- OSBPL2 (oxysterol binding protein like 2)
- PAFAH2 (platelet activating factor acetylhydrolase 2)
- PBXIP1 (PBX homeobox interacting protein 1)
- PCDHGB5 (protocadherin gamma subfamily B, 5)
- PDGFB (platelet derived growth factor subunit B)
- PER1 (period circadian regulator 1)
- PLA2G7 (phospholipase A2 group VII)
- PLPBP (pyridoxal phosphate binding protein)
- PML (PML nuclear body scaffold)
- POM121L2 (POM121 transmembrane nucleoporin like 2)
- POU4F1 (POU class 4 homeobox 1)
- PRKCZ (protein kinase C zeta)
- PYGB (glycogen phosphorylase B)
- RBFOX2 (RNA binding fox-1 homolog 2)
- RMND5A (required for meiotic nuclear division 5 homolog A)
- RND1 (Rho family GTPase 1)
- RPL13P5 (ribosomal protein L13 pseudogene 5)
- SBF1 (SET binding factor 1)
- SBNO1 (strawberry notch homolog 1)
- SCARB2 (scavenger receptor class B member 2)
- SDC2 (syndecan 2)
- SHANK2 (SH3 and multiple ankyrin repeat domains 2)
- SIX2 (SIX homeobox 2)
- SLC11A1 (solute carrier family 11 member 1)
- SLIT2 (slit guidance ligand 2)
- SMPD2 (sphingomyelin phosphodiesterase 2)
- SPTAN1 (spectrin alpha, non-erythrocytic 1)
- THBS1 (thrombospondin 1)
- TLN2 (talin 2)
- TSC22D3 (TSC22 domain family member 3)
- TSC22D4 (TSC22 domain family member 4)
- TTC23 (tetratricopeptide repeat domain 23)
- UBR4 (ubiquitin protein ligase E3 component n-recognin 4)
- UCN (urocortin)
- UGCG (UDP-glucose ceramide glucosyltransferase)
- ULK2 (unc-51 like autophagy activating kinase 2)
- XIAP (X-linked inhibitor of apoptosis)
- ZBTB33 (zinc finger and BTB domain containing 33)
- ZNF783 (zinc finger protein 783)

Down-regulated or lower (100):
- ABHD3 (abhydrolase domain containing 3, phospholipase)
- ADAM23 (ADAM metallopeptidase domain 23)
- ALS2CL (ALS2 C-terminal like)
- AMT (aminomethyltransferase)
- ANKRD13C-DT (ANKRD13C divergent transcript)
- ANKRD36 (ankyrin repeat domain 36)
- ANO10 (anoctamin 10)
- ARFGAP1 (ARF GTPase activating protein 1)
- ARHGEF10L (Rho guanine nucleotide exchange factor 10 like)
- ARID3B (AT-rich interaction domain 3B)
- ATP6V0E2 (ATPase H+ transporting V0 subunit e2)
- BHLHE41 (basic helix-loop-helix family member e41)
- C11orf71 (chromosome 11 open reading frame 71)
- C8orf44 (chromosome 8 putative open reading frame 44)
- CA5BP1 (carbonic anhydrase 5B pseudogene 1)
- CCL2 (C-C motif chemokine ligand 2)
- CDKN1A (cyclin dependent kinase inhibitor 1A)
- CDKN2D (cyclin dependent kinase inhibitor 2D)
- CHM (CHM Rab escort protein)
- CLGN (calmegin)
- CRIP1 (cysteine rich protein 1)
- DDN (dendrin)
- DHRS3 (dehydrogenase/reductase 3)
- EGR3 (early growth response 3)
- ENPP2 (ectonucleotide pyrophosphatase/phosphodiesterase 2)
- EPHX1 (epoxide hydrolase 1)
- EPS8 (EGFR pathway substrate 8, signaling adaptor)
- ERCC2 (ERCC excision repair 2, TFIIH core complex helicase subunit)
- FAM53B (family with sequence similarity 53 member B)
- FBXL15 (F-box and leucine rich repeat protein 15)
- FCGR1A (Fc gamma receptor Ia)
- FHIT (fragile histidine triad diadenosine triphosphatase)
- GABRA4 (gamma-aminobutyric acid type A receptor subunit alpha4)
- GALNT12 (polypeptide N-acetylgalactosaminyltransferase 12)
- GJA1 (gap junction protein alpha 1)
- GK3 (glycerol kinase 3)
- GLCE (glucuronic acid epimerase)
- GMIP (GEM interacting protein)
- GPR19 (G protein-coupled receptor 19)
- H2AC14 (H2A clustered histone 14)
- H2AC8 (H2A clustered histone 8)
- HNRNPA3P1 (heterogeneous nuclear ribonucleoprotein A3 pseudogene 1)
- INF2 (inverted formin 2)
- JMJD4 (jumonji domain containing 4)
- KCTD7 (potassium channel tetramerization domain containing 7)
- KPNA5 (karyopherin subunit alpha 5)
- LHFPL6 (LHFPL tetraspan subfamily member 6)
- LOC100272228
- LOC100289420
- LRCH1 (leucine rich repeats and calponin homology domain containing 1)
- LSP1 (lymphocyte specific protein 1)
- LZTS3 (leucine zipper tumor suppressor family member 3)
- MACF1 (microtubule actin crosslinking factor 1)
- MAP1S (microtubule associated protein 1S)
- MICAL3 (microtubule associated monooxygenase, calponin and LIM domain containing 3)
- MLLT11 (MLLT11 transcription factor 7 cofactor)
- MNS1 (meiosis specific nuclear structural 1)
- MTCP1 (mature T cell proliferation 1)
- MX1 (MX dynamin like GTPase 1)
- MYO9A (myosin IXA)
- NCS1 (neuronal calcium sensor 1)
- NKX3-2 (NK3 homeobox 2)
- PAFAH1B2 (platelet activating factor acetylhydrolase 1b catalytic subunit 2)
- PARP16 (poly(ADP-ribose) polymerase family member 16)
- PDZD7 (PDZ domain containing 7)
- PECR (peroxisomal trans-2-enoyl-CoA reductase)
- PEX26 (peroxisomal biogenesis factor 26)
- PKN1 (protein kinase N1)
- PLA2G15 (phospholipase A2 group XV)
- PNOC (prepronociceptin)
- POR (cytochrome p450 oxidoreductase)
- PRAF2 (PRA1 domain family member 2)
- PROCR (protein C receptor)
- RASSF1 (Ras association domain family member 1)
- RCBTB2 (RCC1 and BTB domain containing protein 2)
- RNF126P1 (ring finger protein 126 pseudogene 1)
- RPAP1 (RNA polymerase II associated protein 1)
- RPL23AP32 (ribosomal protein L23a pseudogene 32)
- S100A12 (S100 calcium binding protein A12)
- S1PR4 (sphingosine-1-phosphate receptor 4)
- SALL2 (spalt like transcription factor 2)
- SCAMP5 (secretory carrier membrane protein 5)
- SEMA3G (semaphorin 3G)
- SLC2A6 (solute carrier family 2 member 6)
- SLC3A1 (solute carrier family 3 member 1)
- SLITRK5 (SLIT and NTRK like family member 5)
- SMYD5 (SMYD family member 5)
- SPI1 (Spi-1 proto-oncogene)
- ST7L (suppression of tumorigenicity 7 like)
- STEEP1 (STING1 ER exit protein 1)
- TEP1 (telomerase associated protein 1)
- TET3 (tet methylcytosine dioxygenase 3)
- TRIM36 (tripartite motif containing 36)
- TSPYL2 (TSPY like 2)
- XKR8 (XK related 8)
- YEATS4 (YEATS domain containing 4)
- ZNF143 (zinc finger protein 143)
- ZNF197 (zinc finger protein 197)
- ZNF37BP (zinc finger protein 37B, pseudogene)
- ZNF552 (zinc finger protein 552)
